Organism: Homo sapiens
Source: Harmonizome dataset CMAP Signatures of Differentially Expressed Genes for Small Molecules
Set type: small molecule perturbation
Association: gene-small molecule associations by differential expression of gene following small molecule perturbation
Measurement: gene expression by microarray

Increased expression (98):
GBF1, HMG20B, PTGES, AGMAT, LY6G6C, KAZN, IRS2, DRD2, CYP26A1, AJAP1, S100A8, TP53I11, AR, TM4SF5, PAX5, ERCC2, DSTYK, DST, SLC5A5, DGCR6L, TCF7L2, LPIN1, DHRS3, APLP1, KCNS1,
RCN3, PLIN2, MAST3, PLPP3, AHCYL2, CFLAR, SLC12A8, IL4R, FAM30A, NF2, NFKBIB, TOP3A, HFE, IRF2BP1, IGKV1D-13, RSPH14, TRPM3, NLRX1, SSX2IP, ZNF419, IBA57, CLDN17, ATP11A, SLC11A1, CLCN2,
SNCA, SEMA3F, FAM120C, RIPOR1, PXDC1, TGM2, LIMK1, ZNF747, IL16, LAMP1, DLG5, SPHK2, INPP4A, SLC23A2, TTC38, CCN3, SNAI2, RAP1GAP, FLT4, SPACA9, PDK2, CRYBG2, STAB2, NCAPH2, EPAS1,
GOSR2, PLCB1, CLMN, POFUT1, DDX52, ING4, EIF5, IRF1, SPRR3, TRIM62, EPHA3, SMURF1, DNAJB2, CDC42EP2, AKT2, CD83, RUFY3, DLK2, GSTP1, STK4, MID1, PPIL2, ID4

Decreased expression (100):
PDGFRL, RHPN1-AS1, ZNF322P1, TULP4, FAAP100, DCUN1D2, PLCB3, TRABD, MBTPS2, ZBTB3, FAAP24, DDIT3, UGGT2, ZNF468, ZNF253, KCTD15, PRAF2, ENTPD7, ERN2, AMOTL2, RPUSD2, DUSP22, JRKL, NEAT1, TGFBRAP1,
VPS39, ACYP2, CAMKMT, HOXC10, EEF2KMT, PUS7L, ZNF248, ZC3H12A, NES, FAM193A, EOGT, ATP11B, MACROH2A2, GTF2A1, C10orf88, SLC29A2, AP3M2, LINC00115, TWF2, PAFAH1B2, FBXW7, CTSK, PLEKHO1, KRT86, ERCC5,
DEAF1, C17orf75, PAM16, ZNHIT2, ZNF816, LOC642236, OXTR, SOBP, NUP62CL, NALF2, DDX43, SERTAD3, RPL23AP32, TBC1D12, RGS17, CASP3, MBTD1, ALKBH4, FZD4, CLDN9, BTF3P12, CENPC, ZNF365, FAM86C1P, HPS6,
NUDT13, COBL, FUT1, CARD8, TCTN1, PEX26, TRIM5, TM7SF3, SNHG20, ORAI3, GPRASP1, RAB4B, METTL16, C21orf91, SLC25A23, SLC2A10, DDX31, GAB2, MICALL2, ZNF219, CWF19L1, IP6K2, PLEKHM2, H1-3, RIPK4

Set: trazodone-7410
